Organism: Homo sapiens
Source: Harmonizome dataset Tahoe Therapeutics Tahoe 100M Perturbation Atlas
Set type: drug perturbation
Association: gene-drug perturbation associations by differential expression of gene following drug perturbation
Measurement: gene expression by RNA-seq

Increased expression (100):
EXT1 HNRNPH1 VCL HNRNPA2B1 TBC1D8 NTN4 NR3C1 NPAS2 PDLIM5 OGA CRIM1 ATP2B1 HIVEP2 ZSWIM6 JARID2 TUFT1 NRIP1 SMAD3 CD109 RUNX1 TRA2A SIPA1L2 MAP4K4 GALNT2 MB21D2
AHRR WSB1 PITPNC1 SPAG9 RBPMS SFPQ ANKRD28 PALLD LTBP1 CEMIP2 DSCAM SIK3 ATXN1 FBXO11 WAC RAB10 ATF6 MYH9 UBR5 FNDC3A NPTN NFE2L2 ANKRD17 CTBP2 FMNL2
INTS6 RCOR1 DUSP16 TPR FHL2 YBX3 SLC4A7 ABLIM1 FLNA ZC3H12C ELL2 TPT1 TMEM156 DLG1 PICALM CHD1 GFPT1 PABPC1 SPRED2 LHFPL2 RBM39 SEPTIN9 CTNNA1 SDC2 TTC3
TM9SF3 ABL2 STC2 NEDD4L NCOA7 SGMS2 ENAH CUL3 ABTB2 AKAP13 ARID5B SIRT1 LCORL RDH10 RIGI LRP6 DPY19L1 ADORA2B TIPARP PTBP2 ANKRD36 ZFAND3 UPF2 PHIP UBR4

Decreased expression (100):
- FN1 (fibronectin 1)
- GAPDH (glyceraldehyde-3-phosphate dehydrogenase)
- PTGS2 (prostaglandin-endoperoxide synthase 2)
- NRG1 (neuregulin 1)
- HMGA2 (high mobility group AT-hook 2)
- FTH1 (ferritin heavy chain 1)
- NDRG1 (N-myc downstream regulated 1)
- SQSTM1 (sequestosome 1)
- PTMA (prothymosin alpha)
- PLIN2 (perilipin 2)
- TMSB10 (thymosin beta 10)
- ITGA1 (integrin subunit alpha 1)
- ITGA2 (integrin subunit alpha 2)
- S100A6 (S100 calcium binding protein A6)
- P4HB (prolyl 4-hydroxylase subunit beta)
- EFNA5 (ephrin A5)
- PKM (pyruvate kinase M1/2)
- GBE1 (1,4-alpha-glucan branching enzyme 1)
- IFI27 (interferon alpha inducible protein 27)
- SLC5A3 (solute carrier family 5 member 3)
- HSP90AA1 (heat shock protein 90 alpha family class A member 1)
- TMSB4X (thymosin beta 4 X-linked)
- NAMPT (nicotinamide phosphoribosyltransferase)
- MRPS6 (mitochondrial ribosomal protein S6)
- FTL (ferritin light chain)
- ASPH (aspartate beta-hydroxylase)
- HLA-B (major histocompatibility complex, class I, B)
- P4HA1 (prolyl 4-hydroxylase subunit alpha 1)
- ZFP36L1 (ZFP36 like 1 zinc finger CCCH-type)
- TMEM165 (transmembrane protein 165)
- MT2A (metallothionein 2A)
- RAI14 (retinoic acid induced 14)
- LIMCH1 (LIM and calponin homology domains 1)
- ETV1 (ETS variant transcription factor 1)
- CXCL8 (C-X-C motif chemokine ligand 8)
- ZMYND8 (zinc finger MYND-type containing 8)
- GRB10 (growth factor receptor bound protein 10)
- PHLDA1 (pleckstrin homology like domain family A member 1)
- POTEF (POTE ankyrin domain family member F)
- ENO1 (enolase 1)
- SCD (stearoyl-CoA desaturase)
- LOC112694756 (uncharaterized LOC112694756)
- TPI1 (triosephosphate isomerase 1)
- GLIS3 (GLIS family zinc finger 3)
- IGFBP3 (insulin like growth factor binding protein 3)
- RBPJ (recombination signal binding protein for immunoglobulin kappa J region)
- VEGFA (vascular endothelial growth factor A)
- DCBLD2 (discoidin, CUB and LCCL domain containing 2)
- GLUL (glutamate-ammonia ligase)
- OXR1 (oxidation resistance 1)
- B2M (beta-2-microglobulin)
- ENO2 (enolase 2)
- DUSP6 (dual specificity phosphatase 6)
- LOXL2 (lysyl oxidase like 2)
- RPL31 (ribosomal protein L31)
- SFTPA2 (surfactant protein A2)
- ERRFI1 (ERBB receptor feedback inhibitor 1)
- SERPINE2 (serpin family E member 2)
- LOX (lysyl oxidase)
- BNIP3 (BCL2 interacting protein 3)
- ZBTB20 (zinc finger and BTB domain containing 20)
- TENM4 (teneurin transmembrane protein 4)
- AKAP12 (A-kinase anchoring protein 12)
- HLA-A (major histocompatibility complex, class I, A)
- PLOD2 (procollagen-lysine,2-oxoglutarate 5-dioxygenase 2)
- FAM20C (FAM20C golgi associated secretory pathway kinase)
- CDCP1 (CUB domain containing protein 1)
- CTSD (cathepsin D)
- ATP1B1 (ATPase Na+/K+ transporting subunit beta 1)
- PGK1 (phosphoglycerate kinase 1)
- ST3GAL1 (ST3 beta-galactoside alpha-2,3-sialyltransferase 1)
- EGR1 (early growth response 1)
- RPS6 (ribosomal protein S6)
- RACK1 (receptor for activated C kinase 1)
- MAML2 (mastermind like transcriptional coactivator 2)
- HSP90AB1 (heat shock protein 90 alpha family class B member 1)
- SYT1 (synaptotagmin 1)
- HPS3 (HPS3 biogenesis of lysosomal organelles complex 2 subunit 1)
- SFRP1 (secreted frizzled related protein 1)
- DPYD (dihydropyrimidine dehydrogenase)
- SOX4 (SRY-box transcription factor 4)
- IGFBP5 (insulin like growth factor binding protein 5)
- VIM (vimentin)
- IRF2BP2 (interferon regulatory factor 2 binding protein 2)
- HILPDA (hypoxia inducible lipid droplet associated)
- PDIA3 (protein disulfide isomerase family A member 3)
- RPS27 (ribosomal protein S27)
- PLCB1 (phospholipase C beta 1)
- ITGA3 (integrin subunit alpha 3)
- APBB2 (amyloid beta precursor protein binding family B member 2)
- GPC6 (glypican 6)
- TNS3 (tensin 3)
- TSC22D1 (TSC22 domain family member 1)
- CTSB (cathepsin B)
- LOC102724023 (glutamine amidotransferase class 1 domain containing 3B)
- UBXN4 (UBX domain protein 4)
- DHRS3 (dehydrogenase/reductase 3)
- RPS5 (ribosomal protein S5)
- MBD5 (methyl-CpG binding domain protein 5)
- CDH11 (cadherin 11)

Gene list: Quinestrol_SW 900
Quinestrol perturbation in SW 900 cell line (Tahoe Therapeutics)
